Organism: Homo sapiens
Source: Enrichr library Sciplex Drug Perturbation Signatures 2025
Set type: genes differentially expressed after treatment with a drug or compound
Resource: https://jaspar.elixir.no/

Up-regulated or higher (500):
CPSF7, RPL27, MAVS, FOXRED2, NUP205, FAM117B, TGOLN2, TPM1, GAPDH, NOL9, RPN2, NUP62, WWOX, CDYL, GPHN, ACOD1, DARS1, SNU13, H4C3, SERINC3, CNTN1, RPS29, LDLR, COL26A1, LRIF1,
CD44, PTGES2, HSPH1, TRERF1, MGAT5, LPP, TUBGCP3, PSEN1, PON2, FBXW2, CTSD, DDX50, GARRE1, NUCKS1, B3GALNT2, JMJD8, PKM, SRP54, BZW2, KIF11, FLNB, EPHB2, RNASE12, RPL19, NDUFS1,
GPRC5A, SPSB1, LRP8, L2HGDH, MBOAT7, ARID2, PLCXD3, CALM2, ST3GAL3, MTDH, CHD6, TUBB, AOPEP, CREB1, RNF10, HMGB1, LXN, ANKS1A, GANAB, VMP1, CNOT10, TMEM117, NRP2, UBC, RYK,
PTPRA, YWHAG, GALNT15, NFIB, MBD4, G3BP2, VIM, USP22, RPL27A, SPIRE1, ZNF236, CHEK1, HSPBP1, BRCA1, UPF2, SUPT5H, ATL2, SCAF8, MARK2, CCDC138, SFXN5, PDSS1, CLU, NUP88, TK1,
FANCA, PANK2, HNRNPD, GCLM, CLIP2, MAP1B, CARS2, MED13L, SEL1L3, RBFOX3, SLC12A2, ZFAND5, PA2G4, TOX3, EPS15L1, PRR11, PRG2, SRC, BABAM2, STX8, TFCP2, GOLGA3, PTGR1, HMGCS1, TUFM,
AFTPH, DDRGK1, DSCAM, GPX2, PSMD1, EVPL, TPM4, GIPC1, KIF21A, TOP2A, GPC6, G6PC3, RTN4, MYO10, PPP2R2C, DUSP5, UTY, MBD5, INF2, S100A4, CDK13, NCOA6, BTAF1, NKAIN3, MPV17,
HJURP, CBFA2T2, GRB2, GDE1, ITM2B, CAPZB, TIMM29, BRCA2, NFIA, SNX1, NR3C1, ITPRID2, SPATA6, BLTP3B, RCOR1, TULP4, PLD5, FKBP4, SLC49A4, MESD, TMEM131, PTGES3, PRAG1, MUSK, CHORDC1,
FARP1, CAMKK2, AFG2A, OS9, RAPH1, NDEL1, KIAA0319, SLC7A1, SLCO3A1, PSMD14, EPN2, LARP4, ACBD6, WDR26, RHPN2, RNF213, ETV5, WDR82, VPS35L, ZMIZ1, TBCK, DMXL2, RPLP0, UTRN, RPS21,
NR6A1, QTMAN, HERC2, RPS5, KIAA0319L, KRTAP11-1, PARK7, ZBTB7A, HMOX2, GOLM1, SCARB1, PLAA, USP34, PPP2R1A, ST6GAL2, AGO2, PHF14, MACF1, AHCY, DTNB, SLC3A2, MYO1E, SNRPG, SNX6, TAOK1,
BIRC5, ODF2, CCDC150, C2CD5, CSNK2A2, TMPO, CHD8, CCDC88A, RBBP7, PAAF1, IL6ST, RFWD3, SPC24, FBXO38, POLA2, DOCK10, AGAP1, DCBLD2, OTUB1, MAML3, NOP58, IARS1, ATAD5, KIF23, ITGB5,
ATP1B3, DIP2C, EPS15, MCMBP, CLPTM1, RNF168, MLEC, RNF103-CHMP3, CLPX, DIAPH1, SRFBP1, CENPF, TMCC1, SRP68, RPAP2, PAPOLA, MRPS5, RPL23A, CPSF2, FLVCR1, ARPC2, PDE4B, YEATS2, MGST1, GLI2,
UBE2A, ATP8B1, LAMC1, TACC2, TPD52L1, STK40, ANLN, ERCC4, YIF1B, ARRDC2, RDX, IREB2, BSG, GXYLT1, WAPL, RAB40C, CSE1L, ILF3, PAF1, STK35, ACOT7, FANCL, ENO1, TUBA1B, CRTAP,
RNASEH1, VPS13B, PHC3, DNA2, MPHOSPH9, RAB1A, LRIG1, PCM1, BRMS1L, CCM2, HMMR, ZBED5, AKAP10, MINK1, SLIT3, CUEDC1, MCM7, WBP1L, EXT1, GRAMD1A, GCLC, FBXO17, KDM4B, SEC24A, MYH10,
CD151, MPG, DHX29, SERPINA2, PLEKHH2, EEA1, KPNB1, IGFBP4, POLR2L, TYW1, MAP7, AGR2, UBR1, GNPDA1, ZGRF1, WNK1, GCNT2, MAP2K1, MYT1, KIRREL1, DCAF6, MIA3, TNRC18, RPL38, SMG7,
CCDC12, RPS2, MED13, PPIB, MYO5C, BTBD7, PCDHGA5, HSPG2, MPZ, UBN1, UGP2, ZDHHC9, DUSP4, CAPN2, SLC7A11, CCNF, SLC6A6, UBB, VPS72, MLXIP, PTDSS1, CAV1, UBL4A, NR2C1, INTS2,
ALDH3A1, NECTIN2, MYH9, PDGFD, BCAS3, DEK, CAMKMT, TPM3, KAT6A, SRRM1, PDIA6, GMPS, CEACAM6, ARRB1, ABCC2, RNF24, ARFGEF1, CUX1, TUBGCP4, PLS3, REL, ZMYND8, ACTN4, ACTG1, FADS2,
FARS2, KPNA6, SIPA1L3, CADM2, PKP2, TYW1B, ANO10, TIMM17A, APRT, RAB10, APPBP2, KRT18, GOLGA4, STIP1, PTRH2, BAZ2B, USP3, FOCAD, RPLP2, NSD1, KIAA1191, KPNA3, TTC19, DIAPH2, NRCAM,
YWHAE, POLK, RPH3AL, PDK4, DLGAP5, COL5A2, NAA20, BAZ1A, STK39, GLE1, MIER1, NEDD4L, MGRN1, EXOC6, VDAC2, SAMD8, NARS1, WDFY1, MTRFR, LOC112694756, RPS3, NSMCE4A, VPS35, DDX56, NOP56,
SART1, SSH2, KRT8, AKIRIN1, ECE1, XRN2, TEAD1, AURKA, MAGED1, HUWE1, SGMS1, UBE4B, XPO1, PLK1, PIP5K1A, BMPR2, PDSS2, ANKLE2, PLEC, SLC7A5, PRKCE, RIC1, ZRANB3, RBM47, BASP1,
ACAP2, ERGIC2, PI4KA, CEPT1, GNB5, PARN, TIAM2, RAD51B, ZWILCH, BPTF, SPTBN4, ADAM17, PMEPA1, UIMC1, H3-3B, SPRED2, KIF24, SPC25, ZC3H3, ABCE1, PLXNA2, GNPTAB, UGDH, ELOVL6, RBL1

Down-regulated or lower (499):
CDC42, ITGB4, SERBP1, RCN1, PITPNA, FUBP3, ANKRD11, CSRP1, CMIP, FGD6, ZNF461, RABAC1, BLVRB, SUPT6H, ZFR, SYNE1, PTPRM, ERICH1, EHBP1, LRBA, AP2B1, TXNRD1, SMG6, ZCCHC7, CSTPP1,
ENOSF1, MORC4, PDLIM5, IFT140, CALD1, POGZ, YWHAQ, GIGYF2, GALNT10, CPEB4, FNDC3A, P4HB, ARFGEF2, FCGBP, MAP2K4, NR2F2, SREBF1, UBE2D2, PSMA4, TFRC, MUC5B, PPP2R5C, PDIA4, BMPR1B, GPCPD1,
CLIP1, RPL8, EIF5B, ANK3, ASH1L, ODR4, KRIT1, TAF3, BIRC6, AK3, ERC2, ASAP1, BTG1, PLPP1, LMBR1, EEIG2, MSI2, APBB2, RRP1B, HIPK2, GOLGA2, SUMO1, NEMF, KHDC4, ZFAND6,
GFPT1, TXN2, PRKDC, SRGAP1, AGTPBP1, SMC5, XRCC6, FOXA2, UBE2G1, AUTS2, IGF1R, NBEAL1, RPS7, RC3H1, NOVA1, VPS13A, RAI14, CYP24A1, ANKIB1, CHD9, ARHGAP18, ABCD3, CDK12, DOCK5, KLF13,
FAM107B, COPB1, GEN1, KIF13A, ATP1A4, MAPK6, NHSL1, CCSER2, SLC22A3, PTPN12, SMURF2, SFXN1, STRN, RNF13, MKLN1, EPS8, CCAR1, ZKSCAN1, NT5C2, KCNT2, SCAPER, STMP1, RANBP17, LRSAM1, FTL,
PCSK5, SMCHD1, HMBOX1, CEP78, SNTB2, E2F6, PARD3B, PHIP, CLDN2, CAPNS1, SREBF2, RPS17, NKTR, GBE1, EPRS1, CYFIP2, MRTFA, SCFD1, FER, ZNF280D, ERC1, ACSL3, CPT1A, CTBP2, PDE7A,
PTK2, HDLBP, RPL15, DHRS3, THSD7A, CHTF8, NOL10, FNDC3B, PPP4R3A, GALM, TM9SF4, PM20D1, SCAI, PDE10A, THOC2, ZBTB20, NLGN4Y, EPC2, CTPS2, CMTM8, BCL2L1, DENND5B, TSPAN14, NMT1, UBE2K,
USP9X, SH3KBP1, TOM1L2, PRAME, SLC9A7, SCN8A, NFAT5, CSDE1, AGFG1, PHF3, PSMA5, ATP6V0E1, MOB1A, MINDY2, ST13, EML1, WASHC4, ITPR2, WWC2, ELF2, MLPH, MED29, CEP290, ARIH1, FBXL20,
SLC30A6, RPL37, PPP6R2, HNRNPL, DNM1L, PRKN, FOXO1, LIMCH1, JMJD1C, DEAF1, SH3D19, TRIO, LRP1B, NCOA2, RSPRY1, MBNL1, QKI, TAOK3, FOXP1, OPHN1, SOX4, VCAN, DDAH1, DOCK9, TMOD3,
TNKS2, RPS11, POC1B, CDK6, SP3, CACNA2D1, LIMS1, UBE2H, CD81, PDE4D, GLS2, KANK1, RSF1, PER2, CPNE8, PAPPA, RAB7A, FMNL2, EPC1, CPNE4, VPS54, CHD7, ITCH, DDB2, KDM2A,
MTUS1, AHI1, SH3RF1, SSR3, NCOR1, EGFR, KIF13B, CEMIP, TM4SF4, SYAP1, TGIF1, RUSC2, GPATCH8, ZBTB35, AKR1C1, PDLIM1, ENAH, ZFHX3, EML4, ARL15, PHLPP1, RORA, NTN4, OSBPL10, P4HA1,
LSM14A, NOLC1, MAP3K20, TMEM192, BTRC, ZNRF3, RPS8, TCOF1, FN1, TALDO1, SLC35F3, NOD1, ARHGAP5, TRAPPC9, SEZ6L2, NPAS2, COL18A1, SBF2, RPL3, NRG1, ERBIN, DAPK1, WWC1, GTF2IRD1, CP,
TP63, FLNA, RIN2, PPP1R13B, ZNF207, PPCDC, SIL1, CEP350, TTC3, ARHGAP24, MIA2, VSIG10, HSPD1, ACYP2, ASPH, RNF115, CLNS1A, LARP4B, ZNF217, RPN1, VDAC1, SEMA3A, CPLANE1, RPS16, SRSF4,
MACROD2, VPS13D, EFL1, CLINT1, RPL7A, SRSF11, AKAP13, PSMD8, KDM3B, METTL15, CBX1, ARID1B, CREBBP, SEC14L1, TNS3, PHACTR2, NSD2, EPB41L1, KDELR1, SETD5, ALCAM, HDGF, TNFRSF10B, RNF130, CRADD,
PTPRJ, HACD1, ATXN1, LYPLA1, TNFSF15, TRIP11, TNKS, PCDH9, KIF14, HDAC8, CHSY1, NR1D2, ACACA, SPECC1, NRP1, TMEM165, PARP4, ABTB2, PHF20L1, SLC25A2, VPS8, AKAP12, SHANK2, WDFY3, VPS13C,
GTF3C2, P3H2, CNTNAP3B, PIK3CB, XRCC5, SEC11A, NPLOC4, PLEKHA6, REEP3, HSP90AA1, FAM168A, TFAP2A, SKIL, CSGALNACT2, TTC7A, LRP6, DYNC1LI2, RPLP1, LNX1, CASTOR2, AKT3, ADAM10, RABGAP1, NDUFAF6, PCNX1,
EXOC4, PBX1, POLR1B, SMARCC2, XIAP, RPL29, BICC1, THSD4, BAIAP2L1, PDE7B, PFN1, PIKFYVE, MRRF, MYO1D, ERRFI1, SLC25A13, TMPRSS4, LMNA, TAF8, NOSTRIN, KMT2C, MON2, GMDS, HS2ST1, KANSL1,
LAMP2, DNAJC1, PPP1R9A, NLK, SPTBN1, ARHGEF3, IQGAP1, EIF2S3, PRPF40B, UBAP2, ORAI2, UVRAG, LPGAT1, ZNF146, RERE, MICAL3, SPATS2, KIFC3, PNKP, SAMD4A, RICTOR, WAC, KDM5B, CACNA1D, LRRFIP2,
PCDHB16, ABCC3, RABEP1, RBPMS, PUM2, GPD2, RAB35, PIR, DAZAP2, EIF2B3, CA12, AKR1C3, RFLNB, COX8A, CDC42BPA, APTX, GNG12, SPPL2A, ERGIC1, ANXA4, PATJ, RPL12, DENND4C, SEC22C, TCF12,
NEDD4, DST, NINL, NONO, MCM9, EIF4G3, SEC23A, KPNA4, PACS1, TM4SF1, OLA1, CEP112, RBL2, FHIT, RBM39, DSG2, CHST11, ARHGDIA, PCSK6, NUP98, TBL1X, MAN1A2, ARHGEF28, OSBPL9

Gene set: A549 INIPARIB 1ΜM 24H
